CRCGN016_MCF10A.WT.HP_24H:A13
Homo sapiens, Harmonizome dataset Carcinogenome Chemical Perturbation Carcinogenicity Signatures

2,2',4,4',5,5'-hexachloro-1,1'-biphenyl 98.52 um perturbation at 24 h in MCF10A.WT.HP (Carcinogenome)

Set type: small molecule perturbation
Association: gene-small molecule perturbation associations by differential expression of gene following small molecule perturbation
Measurement: gene expression by L1000 assay

Increased expression (5):
- CEBPD (CCAAT enhancer binding protein delta)
- TIAM1 (TIAM Rac1 associated GEF 1)
- ABCB6 (ATP binding cassette subfamily B member 6 (LAN blood group))
- TGFBR2 (transforming growth factor beta receptor 2)
- MRPS17 (mitochondrial ribosomal protein S17)

Decreased expression (12):
- ARID4B (AT-rich interaction domain 4B)
- DCK (deoxycytidine kinase)
- LYPLA1 (lysophospholipase 1)
- HACD3 (3-hydroxyacyl-CoA dehydratase 3)
- OXA1L (OXA1L mitochondrial inner membrane insertase)
- RALGDS (ral guanine nucleotide dissociation stimulator)
- TUBB6 (tubulin beta 6 class V)
- TIMP1 (TIMP metallopeptidase inhibitor 1)
- LYPLA1-TCEA1 (LYPLA1-TCEA1 readthrough)
- HOXA5 (homeobox A5)
- POLD4 (DNA polymerase delta 4, accessory subunit)
- STXBP2 (syntaxin binding protein 2)
